Neurodegenerative Phenotypes Disease-Linked Dnajc6 GSE151190 1
Homo sapiens, Enrichr library RNAseq Automatic GEO Signatures Human

Study: GSE151190
Set type: genes differentially expressed between conditions of a GEO RNA-seq study

Up-regulated or higher (250):
AAK1, ABCG2, AC074141.1, AC074141.3, ACOX2, ADAMTS15, ADGRA2, AFAP1L2, ALPK2, ANKRD1, APLP2, ARHGAP25, ARHGAP29, ARHGDIB, ASB18, ASB9, ATOX1, ATP6V0D2, ATP8B1, BDKRB2, BGN, BMP4, BP-21264C1.1, C5orf63, CABP4,
CCDC120, CCDC22, CCDC3, CDC42EP5, CDH15, CDHR5, CDKL5, CFAP20DC, CFAP300, CFLAR, CH17-258A22.4, CHAD, CHMP1B2P, CMKLR1, COL1A1, COL21A1, COL5A3, COL6A2, COL6A3, COTL1, CPED1, CPN2, CRYZ, CSAG2, CTD-2192J16.22,
CTD-3006G17.2, CTSA, CTSD, CXorf38, CYP1B1, CYP26B1, CYP2T1P, DACT1, DEPP1, DHRS3, DLC1, DNAJA4, DPF3, DRC11, DSP, ECE1, ECSCR, EDN1, EDN3, EDNRA, EGFLAM, ELF1, EMILIN1, ERG, ETS1,
FAM43A, FBXO31, FGF1, FHIT, FLI1, FLNC, FMOD, FNBP1P1, FOXC1, FSTL4, GADD45A, GBP1P1, GCOM1, GLT8D2, GNGT1, GPKOW, GREM1, GRN, HAPLN1, HCCS, HES2, HS3ST1, ID1, IFI16, IGF2,
IGFBP2, IGFBP3, IGFBP7, IGFN1, IL1R1, IL20RB, INKA1, INPP4B, IPO7P2, ISLR, ITGA10, ITGA11, ITGA8, ITGA9, KANK4, KHDRBS3, KLK6, LAMA4, LGALS1, LHFPL1, LINC02898, LRRC69, MAFB, MAGEA2, MEOX2,
MFAP4, MICAL2, MNS1, MOSPD1, MSX2, MT-ND6, MTCO1P28, MTM1, MTMR1, NDUFB11, NEDD4, NGEF, NGFR, NID2, NPPC, NPR3, NUDT16L2P, OAS1, OLFML3, OTOGL, PCDHA7, PCDHB5, PCDHGA11, PCDHGA9, PCDHGB5,
PCOLCE, PDE11A, PDGFRB, PDLIM4, PEAR1, PECAM1, PGA3, PIGS, PLEC, PLEKHA4, PLOD1, PLP1, POU5F1B, PQBP1, PRAF2, PRKCA, PRKG2, PTGS2, PTH1R, PUDP, RAG1, RASSF6, RBM10, RENBP, RHOB,
RIN3, RP11-12J10.3, RP11-140L24.4, RP11-153I24.5, RP11-157G21.2, RP11-187C18.3, RP11-228M15.1, RP11-307N16.6, RP11-468E2.4, RP11-618P17.4, RP2, RUNX1, RUNX2, RYR1, S100A11, S1PR3, SCML2, SDS, SELENOP, SERTAD4, SH3KBP1, SIDT1, SIX2, SKAP2, SLC16A3,
SLC35A2, SLC8A3, SLCO1B1, SMOC2, SMTNL2, SNAI2, SP140L, SPTB, STIMATE-MUSTN1, SUCLG2P4, SUGT1P2, SUMF1, SVEP1, SYNJ2BP, SYNPO, TANC1, TAS2R2, TBX1, TCEAL5, TGFBI, TIMM17B, TIMP1, TLR4, TMEM100, TNC,
TNFAIP3, TNN, TNS1, TRIM34, TRIM38, TWIST1, TYW3, VASN, VGLL3, WDR72, WDR81, ZCCHC24, ZNF229, ZNF283, ZNF41, ZNF501, ZNF528, ZNF559-ZNF177, ZNF560, ZNF577, ZNF597, ZNF649, ZNF703, ZNF750, ZNF875

Down-regulated or lower (250):
SEMA3A, PBX1, TPBG, TOP2A, TLL1, PRKAA2, TRIM36, THBS4, ARHGAP30, RMI1, POM121L9P, WSCD1, NLK, ST6GAL2, ZNF141, ADCY1, SALL3, TEX15, UBE2E1, RHEBP1, TRABD2A, EIF4EP2, B3GALNT2, GRIN2B, SYNE2,
GALNT10, CTD-2192J16.17, MMP16, TCEAL2, OCLM, CCDC74B, OVOS2P, NUF2, CADM2, HTR2C, ZNF385D, CUX2, LMO3, PLEKHA8, CENPE, TRIM46, KLHL14, FRMD4B, DAB1, COL9A1, TAF1A, SLITRK1, PURG, CEP170, WNT8B,
SCG5, MFNG, NOL4, RP6-24A23.6, RHOH, TMCC2, RIBC2, PAXBP1, ZNF429, PTPN5, ASTN1, MAP2K6, NALF1, SLC39A10, CHRDL1, FAM111A, SBK1, RP11-611L7.2, IGSF21, SLC38A2, DDIT4L, IGSF9, LRRC8B, GLCCI1, DNAAF2,
SLC38A1, RHNO1, CHCHD2, ZNF678, ATAD2, NPY5R, MARCHF4, GRM8, GPRASP3, RORB, PRR36, AC090945.1, ZSCAN18, FRMD5, GPR68, DNAJC6, KHDRBS2, MAST1, CAMK2N2, RRM1, KCTD8, SLC4A2, GOLGA2P10, VAT1L, H3-3A,
GORAB, SYT9, LRP8, AC213203.1, SPRY1, TMEM74, FADS1, ENAH, NOS1AP, NTRK3, SLC27A2, RIMS2, MCUB, ASPM, PDGFD, TMPO, GRIK3, CACNA2D4, TTPA, MARK1, RNF175, TENM3, DNAH14, GTF2IRD1, RGS17,
NUCKS1, ANP32E, SLITRK5, GOLGA6B, ZNF470, FUT9, SPTBN2, CTD-2319I12.10, CASP8AP2, EMX2, RASGRP1, B3GAT1, RTKN2, PRRG3, CEP350, U2SURP, NR5A1, FAM181B, ATP8A2, RSPO2, CDH20, AMER1, HAUS1, CD247, BLOC1S5-TXNDC5,
TRPC5, CNTNAP2, H2AZ1, NRIP3, ZNF717, LBR, PROCA1, RP11-62J1.3, STXBP5L, ZNF69, CNKSR2, SCN8A, LEMD1, ERLEC1P1, BCO1, ANO5, RESF1, SIX3, KLHDC8A, LRRC20, SRGAP2, SLC6A15, JPH3, AL022397.1, FABP7,
CH17-140K24.5, POGK, VPS13A, PTPRD, SYT10, STOX2, MTCL3, NKAIN1, OTX1, VPS72, CHML, ADAM15, CADPS2, KLHL13, LIN9, GRM3, PIANP, PARP10, CCKBR, TLCD3B, PTPRZ1, CHN1, CTXN1, USF1, JPH4,
ZNF558, XK, C1orf226, ANGEL2, TRPM3, PIP5K1B, ADAM22, SMIM26, CCDC177, GABRB2, WNK3, OTX2, MAP7D2, OCIAD2, FGD4, GRIP1, CENPV, ZIC5, POU2AF3, ANKRD34B, LRR1, PROK2, TSPAN12, G2E3, NRXN2,
SYT14, COCH, CCDC74A, BARHL1, PROB1, NELL2, GPRIN2, IRS4, FEZF1, GPR27, MAGI1, FBXO30, CENPF, ZNF71, EHBP1, HDAC9, PTCHD1, PITX2, FAM149A, ACBD6, CPLX3, FER1L5, OPN3, RNF2, LRTM3
